Gene list: CHRNA1
Species: Homo sapiens
Database: Harmonizome dataset LINCS L1000 CMAP CRISPR Knockout Consensus Signatures
Description: cholinergic receptor, nicotinic, alpha 1 (muscle). The muscle acetylcholine receptor consiststs of 5 subunits of 4 different types: 2 alpha subunits and 1 each of the beta, gamma, and delta subunits. This gene encodes an alpha subunit that plays a role in acetlycholine binding/channel gating. Alternatively spliced transcript variants encoding different isoforms have been identified. [provided by RefSeq, Nov 2012] (NCBI Entrez Gene Database, 1134)
Link: https://ncbi.nlm.nih.gov/gene/1134
Set type: gene perturbation
Association: gene-gene associations by differential expression of gene A following perturbation of gene B
Measurement: gene expression by L1000 assay

Increased expression (250):
CXCL14, CCND1, RRAGA, COPS7A, HSPB1, SLC75A1, LSM5, KRT1, HBB, CCNF, TFF3, FCGBP, CIT, XPO7, IMPA2, CA2, IGFBP4, AQP3, SPINK5, PRDX2, FGFR3, FOXF1, KANK1, CAV1, SLC2A4RG,
CTSG, TNC, SPRR1B, RNPS1, OLFM4, FASN, KRT5, KRT2, LORICRIN, PI3, PITX3, UNC13B, ANXA6, IGFBP5, PTCH1, STOM, LIG1, SHCBP1, CA12, CENPE, LRP4, S100A8, PRKDC, LAMC1, ELANE,
B3GNT1, CALML3, CLCA1, EPHB2, CLC, MAB21L2, MFHAS1, SPARCL1, ACAT2, LAMP5, SFN, DSG3, GPM6A, PRC1, TSPAN7, LGALS13, FBN2, TUBB2A, NUCKS1, SUB1, TPBG, GGH, ZNF318, CXCL6, OLFM1,
XIC, ERLIN2, TP63, HELLS, ICMT, FOXM1, POPDC3, RCN2, LRIG1, EFNB2, ARG1, LMNB1, PLAT, SCD5, LOXL2, DEFA5, PRG2, GAA, FABP1, EMX2, FOCAD, DEFA6, CASP2, TYRP1, TFDP1,
PRRC2B, NES, MTHFD1, ANP32E, SPRR1A, FKBP9, MSX1, DDX10, ARHGAP19, NELL1, TSPAN3, TRIM29, SCD, IGFBP2, SPAG5, ENO2, NCAPG2, UGT2B17, MELK, LANCL1, PRTN3, FANCG, GALNT10, ALCAM, RCAN1,
MS4A3, CYTL1, FHOD1, MLEC, KRT10, PLK1, DEFA4, ATP10B, SORD, ATP1A1, KIF15, TACC1, TMCC2, ZYX, SATB2, HNRNPH1, CEBPA, NETO2, PUS7, PIK3C2B, ARID4A, AKR1B10, BASP1, TCN1, CRYBG1,
SRRM2, PLIN2, HNRNPA3, HMGB1, HLTF, IARS2, DSG1, REG3A, NEIL3, SLC17A3, OPHN1, NRN1, KRT6B, PKP1, NSD2, DNAJA3, RNASE3, GPA33, SPINK4, CNOT7, DSC2, STOML2, NCAPD3, GTSE1, PSAT1,
GATAD2A, JAG2, AZU1, SRM, IMPDH2, CD320, CXCL12, RNASE2, MDN1, GATM, TAF15, ATP2A2, NFIB, ZNF512B, FSTL1, SYNE2, SELENBP1, TSPAN5, SPRY4, MGLL, DIO2, GYS1, SACS, SLC22A5, TBC1D9B,
CTBP1, SLC39A6, SLCO1B3, UBR7, DAG1, CDKN1B, TPR, IL11RA, DLGAP5, KIF14, MYL1, KRT6A, CDC25B, ZBTB18, TUBB4B, CFD, SELENOP, XPO1, SERPINB4, S100A2, DIRAS3, CTR9, MT2A, NOTCH2NLA, FLOT2,
NCAPG, AGRN, USP7, PDE4B, ACSL6, CDCA4, ANPEP, NTRK2, CELSR2, TPI1, ASPM, CDH2, TIMELESS, LUC7L2, VWF, AQP1, PLPPR4, CDC7, DNASE1L3, PBK, GPSM2, CBX1, RNF2, SF3B3, BCLAF1

Decreased expression (249):
CHIC2, DCN, KRT19, HSPA1A, ADO, CD52, SSBP2, THBS2, SFRP4, BEX4, LUM, HSPA6, KRT7, INHBA, EPCAM, H2BC12, TM4SF1, ASPN, BIK, PROM1, MMP1, EGR2, KRT18, AKAP8, PLAAT3,
PDGFRA, POSTN, AZGP1, POLR2D, LTF, SCGB2A1, SLC7A7, CYP1B1, GABRP, CD55, COL11A1, CFB, ISG15, GADD45A, VAMP8, CD14, FGL2, FOXO1, CST1, GPNMB, CLDN7, RARRES2, CCNB1IP1, DEPTOR, AEBP1,
PLAAT4, SLPI, NOX4, H2AC25, H1-2, COCH, CLEC7A, NUPR1, CCN2, FGG, STK26, TCTA, FTH1, GCHFR, FILIP1L, DDIT3, EGFL6, EFNA1, CPM, ARHGEF3, PPP1R15A, TNFSF10, FRMD4B, RPS4Y1, HDAC9,
CRYAB, TMPRSS4, COG7, EGR1, CDKN1A, DOCK4, BMP4, SERPINA3, NEU1, TDO2, ZNF91, KCNS3, GULP1, ATF3, IFIT1, AKAP12, CHAC1, KYNU, TYMP, CRIP1, TAX1BP3, LMCD1, NPEPL1, F5, VCAN,
HTATIP2, DEPP1, IFIH1, GLRX, PBX3, SERPINA5, NRBF2, PTGER4, VNN1, PIEZO2, LPAR6, TPPP3, FN1, TSPAN8, PHLDA2, TPD52L1, AMIGO2, SNAI2, CXCL13, APOBEC3G, PSAP, LGALS2, HNMT, AHR, QPCT,
TIPARP, HERC6, MLPH, CP, MYO5C, PLK2, MICAL2, KLHL24, INPP4B, RAP1GAP2, PEG3, LRRC15, PRSS8, CXCL11, TGM2, LY96, CES1, MEIS2, POLDIP2, AKAP8L, C3orf52, FGB, HSPH1, SAT1, SINHCAF,
MSMB, ISG20, GATA6, DNAJB1, ZNF544, GTF2B, ECM2, CALB1, PON3, SORBS2, GCH1, RTP4, PHYH, SPINK1, NUDT4, DUSP10, CXCL10, UBE2L6, NME5, ARMCX1, RXYLT1, NR4A2, LHFPL2, H2AC6, COL10A1,
RGS10, SERINC5, SYNE3, PMAIP1, COX7A1, SERPINB1, HERPUD1, CDS1, PDHX, METRN, CHI3L1, PSCA, GZMA, MYRF, MZB1, UCHL1, YPEL5, INSM1, ABHD11, MAGEA3, IFIT3, ACP5, TSPAN15, PPFIBP2, CCL8,
CTSH, LAT2, NID2, MFAP5, ARPP19, SHTN1, CD86, RAB9A, PCP4, ASS1, MX1, HLA-DQA1, ST18, TIMM13, PTRH2, TSPAN1, C21orf91, CCL5, SPINT1, GUCY1A1, DACT1, CHGB, MAF, TACSTD2, RALA,
NTAQ1, APOC1, SLC38A2, TFPI2, LRRC1, COBL, ZNF652, DNAJC15, ALB, GABARAPL1, CDC34, PDE4DIP, TOX3, PHACTR2, RNF103, WDR7, CCDC69, LIMK2, NUAK1, JMJD1C, CXCL9, ST6GALNAC5, LCK, ANXA4
